# CPC009 MCF7 6H-mls-0435541.0001-10.0

Organism: Homo sapiens
Source: Enrichr library LINCS L1000 Chem Pert
Set type: genes differentially expressed after treatment with a drug or compound
Resource: https://clue.io/

Up-regulated or higher (62):
- ABI2 (abl interactor 2)
- ALG12 (ALG12 alpha-1,6-mannosyltransferase)
- ANGPT2 (angiopoietin 2)
- ANK2 (ankyrin 2)
- APAF1 (apoptotic peptidase activating factor 1)
- APMAP (adipocyte plasma membrane associated protein)
- APOC4 (apolipoprotein C4)
- ATP5MJ (ATP synthase membrane subunit j)
- B3GALT2 (beta-1,3-galactosyltransferase 2)
- BCL2L13 (BCL2 like 13)
- BICD2 (BICD cargo adaptor 2)
- CACYBP (calcyclin binding protein)
- CAD (carbamoyl-phosphate synthetase 2, aspartate transcarbamylase, and dihydroorotase)
- CAPN10 (calpain 10)
- CD163 (CD163 molecule)
- CDC14B (cell division cycle 14B)
- CDH17 (cadherin 17)
- CMAS (cytidine monophosphate N-acetylneuraminic acid synthetase)
- COPE (coat protein complex I subunit epsilon)
- CPNE6 (copine 6)
- CRBN (cereblon)
- CTSB (cathepsin B)
- CYP2A7 (cytochrome P450 family 2 subfamily A member 7)
- DGCR6L (DiGeorge syndrome critical region gene 6 like)
- ENPP1 (ectonucleotide pyrophosphatase/phosphodiesterase 1)
- ENTPD4 (ectonucleoside triphosphate diphosphohydrolase 4)
- EPS8 (EGFR pathway substrate 8, signaling adaptor)
- FLNA (filamin A)
- FLT1 (fms related receptor tyrosine kinase 1)
- FZD1 (frizzled class receptor 1)
- GART (phosphoribosylglycinamide formyltransferase, phosphoribosylglycinamide synthetase, phosphoribosylaminoimidazole synthetase)
- GATA3 (GATA binding protein 3)
- GFAP (glial fibrillary acidic protein)
- GOLGA3 (golgin A3)
- GUF1 (GTP binding elongation factor GUF1)
- GYG2 (glycogenin 2)
- HLA-DRA (major histocompatibility complex, class II, DR alpha)
- HMBS (hydroxymethylbilane synthase)
- HNF4A (hepatocyte nuclear factor 4 alpha)
- INF2 (inverted formin 2)
- ING1 (inhibitor of growth family member 1)
- IPPK (inositol-pentakisphosphate 2-kinase)
- ITGB6 (integrin subunit beta 6)
- JAG1 (jagged canonical Notch ligand 1)
- KAZN (kazrin, periplakin interacting protein)
- KDSR (3-ketodihydrosphingosine reductase)
- KLHL27 (kelch like family member 27)
- KNG1 (kininogen 1)
- MARS1 (methionyl-tRNA synthetase 1)
- NR3C1 (nuclear receptor subfamily 3 group C member 1)
- NRG1 (neuregulin 1)
- NUP188 (nucleoporin 188)
- OGT (O-linked N-acetylglucosamine (GlcNAc) transferase)
- PLS1 (plastin 1)
- PNLIPRP2 (pancreatic lipase related protein 2 (gene/pseudogene))
- PTPRF (protein tyrosine phosphatase receptor type F)
- REX1BD (required for excision 1-B domain containing)
- RNF167 (ring finger protein 167)
- SGF29 (SAGA complex associated factor 29)
- STK10 (serine/threonine kinase 10)
- TBC1D1 (TBC1 domain family member 1)
- TMEM230 (transmembrane protein 230)

Down-regulated or lower (35):
- AARS1 (alanyl-tRNA synthetase 1)
- ALDOC (aldolase, fructose-bisphosphate C)
- AOX1 (aldehyde oxidase 1)
- ASF1A (anti-silencing function 1A histone chaperone)
- ASGR1 (asialoglycoprotein receptor 1)
- ATP9A (ATPase phospholipid transporting 9A)
- BEX4 (brain expressed X-linked 4)
- BID (BH3 interacting domain death agonist)
- CADM4 (cell adhesion molecule 4)
- CCDC40 (coiled-coil domain 40 molecular ruler complex subunit)
- CD3G (CD3 gamma subunit of T-cell receptor complex)
- CD7 (CD7 molecule)
- CD86 (CD86 molecule)
- CLINT1 (clathrin interactor 1)
- DPYD (dihydropyrimidine dehydrogenase)
- EGFR (epidermal growth factor receptor)
- ENOPH1 (enolase-phosphatase 1)
- FNDC4 (fibronectin type III domain containing 4)
- GNG11 (G protein subunit gamma 11)
- GPR65 (G protein-coupled receptor 65)
- GRB10 (growth factor receptor bound protein 10)
- HHEX (hematopoietically expressed homeobox)
- KIF14 (kinesin family member 14)
- MAN2B1 (mannosidase alpha class 2B member 1)
- NUP93 (nucleoporin 93)
- OGFRL1 (opioid growth factor receptor like 1)
- PSMC6 (proteasome 26S subunit, ATPase 6)
- RAB11B (RAB11B, member RAS oncogene family)
- RFC2 (replication factor C subunit 2)
- SATB1 (SATB homeobox 1)
- ST7 (suppression of tumorigenicity 7)
- TAF6 (TATA-box binding protein associated factor 6)
- TRAM2 (translocation associated membrane protein 2)
- TUBB6 (tubulin beta 6 class V)
- UBE2L6 (ubiquitin conjugating enzyme E2 L6)
